Gene set: BB-43-YQ76_10uM
Species: Homo sapiens
Database: Harmonizome dataset NIBR DRUG-seq U2OS MoA Box Gene Expression Profiles
Description: Dose=10uM, Oxymetazoline, alpha1A-Adrenoceptor Agonists;alpha2A(2D)-Adrenoceptor Agonists targeting ADRA1B, ADRA1A, ADRA2A, HTR1E (Novartis, 4636)
Link: https://pubchem.ncbi.nlm.nih.gov/compound/4636
Set type: drug perturbation
Association: gene-drug perturbation associations by differential expression of gene following drug perturbation
Measurement: gene expression by RNA-seq

Increased expression (82):
- TMSB10 (thymosin beta 10)
- UBL5 (ubiquitin like 5)
- UBA52 (ubiquitin A-52 residue ribosomal protein fusion product 1)
- FAU (FAU ubiquitin like and ribosomal protein S30 fusion)
- RPLP2 (ribosomal protein lateral stalk subunit P2)
- POLR2L (RNA polymerase II, I and III subunit L)
- UQCRQ (ubiquinol-cytochrome c reductase complex III subunit VII)
- ELOB (elongin B)
- RPS21 (ribosomal protein S21)
- RPL38 (ribosomal protein L38)
- BOLA2B (bolA family member 2B)
- SNRPD2 (small nuclear ribonucleoprotein D2 polypeptide)
- RPL37 (ribosomal protein L37)
- UQCR11 (ubiquinol-cytochrome c reductase, complex III subunit XI)
- PSMB1 (proteasome 20S subunit beta 1)
- RPS17 (ribosomal protein S17)
- RPS15 (ribosomal protein S15)
- ROMO1 (reactive oxygen species modulator 1)
- RPS27A (ribosomal protein S27a)
- UQCR10 (ubiquinol-cytochrome c reductase, complex III subunit X)
- RPL19 (ribosomal protein L19)
- RPS27 (ribosomal protein S27)
- RPL41 (ribosomal protein L41)
- PSMB6 (proteasome 20S subunit beta 6)
- MT2A (metallothionein 2A)
- RPL35 (ribosomal protein L35)
- RPL31 (ribosomal protein L31)
- RSL24D1 (ribosomal L24 domain containing 1)
- PSMB3 (proteasome 20S subunit beta 3)
- GGT1 (gamma-glutamyltransferase 1)
- COX5B (cytochrome c oxidase subunit 5B)
- RPL36 (ribosomal protein L36)
- COX6B1 (cytochrome c oxidase subunit 6B1)
- UBC (ubiquitin C)
- RPLP1 (ribosomal protein lateral stalk subunit P1)
- BLVRB (biliverdin reductase B)
- ANXA2 (annexin A2)
- S100A6 (S100 calcium binding protein A6)
- RPS12 (ribosomal protein S12)
- CHURC1-FNTB (CHURC1-FNTB readthrough)
- NDUFC2 (NADH:ubiquinone oxidoreductase subunit C2)
- SRI (sorcin)
- OST4 (oligosaccharyltransferase complex subunit 4, non-catalytic)
- PRDX5 (peroxiredoxin 5)
- NDUFA9 (NADH:ubiquinone oxidoreductase subunit A9)
- MT1E (metallothionein 1E)
- COPS9 (COP9 signalosome subunit 9)
- PSMB7 (proteasome 20S subunit beta 7)
- SSR4 (signal sequence receptor subunit 4)
- AKR1A1 (aldo-keto reductase family 1 member A1)
- ATP6V0B (ATPase H+ transporting V0 subunit b)
- RPL35A (ribosomal protein L35a)
- GSTP1 (glutathione S-transferase pi 1)
- RPL37A (ribosomal protein L37a)
- NME1 (NME/NM23 nucleoside diphosphate kinase 1)
- COX7A2 (cytochrome c oxidase subunit 7A2)
- RPL34 (ribosomal protein L34)
- MYL12B (myosin light chain 12B)
- C1orf50 (chromosome 1 open reading frame 50)
- ATP5MF (ATP synthase membrane subunit f)
- DMAC1 (distal membrane arm assembly component 1)
- RPL27A (ribosomal protein L27a)
- MTLN (mitoregulin)
- ATP5MG (ATP synthase membrane subunit g)
- RPS24 (ribosomal protein S24)
- NME1-NME2 (NME1-NME2 readthrough)
- TIMP1 (TIMP metallopeptidase inhibitor 1)
- NDUFB6 (NADH:ubiquinone oxidoreductase subunit B6)
- PCNA (proliferating cell nuclear antigen)
- RPL7A (ribosomal protein L7a)
- RPS29 (ribosomal protein S29)
- FKBP3 (FKBP prolyl isomerase 3)
- ANXA1 (annexin A1)
- SNU13 (small nuclear ribonucleoprotein 13)
- MRPS17 (mitochondrial ribosomal protein S17)
- PFDN5 (prefoldin subunit 5)
- NDUFB9 (NADH:ubiquinone oxidoreductase subunit B9)
- COX7C (cytochrome c oxidase subunit 7C)
- MRPL51 (mitochondrial ribosomal protein L51)
- RPS15A (ribosomal protein S15a)
- TMA7 (translation machinery associated 7 homolog)
- POLR2F (RNA polymerase II, I and III subunit F)

Decreased expression (4):
COL1A1, KPNB1, PPDPF, PHGDH
